Organism: Homo sapiens
Source: Harmonizome dataset LINCS L1000 CMAP Signatures of Differentially Expressed Genes for Small Molecules
Set type: small molecule perturbation
Association: gene-small molecule associations by differential expression of gene following small molecule perturbation
Measurement: gene expression by L1000 assay

Increased expression (51):
1060P11.3 ABHD2 ADGRG2 ADGRG6 AMIGO2 ASPN BGN C2CD2 CDKN1A CEACAM6 CHGB CPT1A DLC1 ECM1 EDN1 EEF1A2 FLRT2 GOLGA8H GSN HOXB2 HPGD HSPA2 ID1 INA INHBA
KLF6 KMO LAMC2 LGALS3BP MAFF MGLL N4BP2L2 NNMT NOTCH2NLA NR4A2 PDLIM5 PRKCQ RTN1 SERPINA1 SERPINB2 SLC25A6 SQOR SULF1 TFPI2 TRAPPC10 TRD TRDV3 TSPAN7 VDAC1 XIST
ZBTB20

Decreased expression (45):
VLDLR IFIT1 TARS1 QPRT PGK1 S100A10 ELL2 CHPT1 FOLR1 LAPTM4B ADM FAM162A KRT15 SDC1 IGLV2-23 HMOX1 ABAT GSTM3 DDIT4 HP TRIM29 CISD1 PHGDH PGM1 SPAG4
ADGRG1 BHLHE41 SNX11 PPP1R3C AKR1C3 SLC39A14 CD24 S100A2 ALDOC TFRC RHOB PSMG1 ASNS BNIP3 ARG2 STC1 MICAL2 ADI1 H2BC12 NDRG1

Gene set: BRD-K94012289_OSI-027_HA1E_24_h_0.12_um
